Organism: Homo sapiens
Source: Harmonizome dataset NIBR DRUG-seq U2OS MoA Box Gene Expression Profiles
Set type: drug perturbation
Association: gene-drug perturbation associations by differential expression of gene following drug perturbation
Measurement: gene expression by RNA-seq

Increased expression (5):
- CDPF1 (cysteine rich DPF motif domain containing 1)
- NDUFAF8 (NADH:ubiquinone oxidoreductase complex assembly factor 8)
- MT2A (metallothionein 2A)
- FUS (FUS DNA/RNA binding protein)
- PPDPF (pancreatic progenitor cell differentiation and proliferation factor)

Decreased expression (1):
RPL22L1

Set: BF-02-QT56_10uM
Dose=10uM, Doxifluridine, Pyrimidine Antagonists;Thymidylate Synthase Inhibitors;Apoptosis Inducers targeting TYMS (Novartis, 18343)
Link: https://pubchem.ncbi.nlm.nih.gov/compound/18343
